Organism: Homo sapiens
Source: Enrichr library RNAseq Automatic GEO Signatures Human
Set type: genes differentially expressed between conditions of a GEO RNA-seq study

Up-regulated or higher (250):
SGK1, MKX, UBC, RP11-474D14.2, INSIG2, CLDN23, FOXC1, MBP, ATXN7, ETS2, CNKSR3, OTUD1, BTG1, LURAP1L, SELENOK, NR3C1, BCAR3, MEGF9, EBF1, MAFK, KCNK2, ULBP3, CYP26B1, PPM1D, RHD,
MARCHF10, PLEKHA2, ACKR3, FGF9, DDIT4, ENTPD7, EPHA5, TEKTIP1, BDNF, SIRPA, TMEM170B, HROB, TMEM217, SDC2, RHOB, DMBT1, SHROOM2, IL11, PHLDA3, IL24, BCL6, FOSL2, IGF1R, SLC39A10, GAS1,
PABPC1L, NR4A1, HIC2, GPRC5A, CSRP1, TBC1D22B, WNT5A, MITF, RASSF8, HSPB8, IL15, IFNGR1, GPR78, PLEKHG3, PER1, FST, PDE4D, ABL1, FIGN, CFAP251, AMACR, STC2, SLC19A2, ARRDC3, ATG101,
MYC, HIVEP1, MYBL1, LATS2, SNRK, SOCS3, KIT, ZNF331, CEP120, FJX1, SLFNL1, FHDC1, TGIF1, RUNX1, AFAP1, BCL7A, PRAG1, UPP1, CBX8, SLC30A4, ANKRD37, B3GALT6, IRS2, HDAC5, PSMD9,
TSKU, TCIM, PPP1R3C, JMY, CPEB2, KCNJ2, LITAF, ARID5B, OLR1, RNF125, EPAS1, CHMP1B, NUAK2, AKAP1, FAM167A, CYRIA, SLC22A5, SEMA3B, CHSY1, PLEKHA1, NFIL3, EDNRA, PDE4B, AVPI1, CTNNB1,
PPP1R10, CD24, GCNT4, RAP1GAP2, FOXE1, DUSP1, TFAP2A, CPEB4, KRT17, RBM39, RND3, DUSP8, TFAP4, METRNL, ANXA10, KRT17P1, TNFAIP1, ARL5B, EFNA1, ZNF608, RBM7, CTTNBP2NL, SLC39A6, KIAA1217, NEDD9,
TGFBR1, NPR3, ITPRIP, JDP2, ZBTB38, SETD1B, SEMA3F, CEMIP2, HERPUD1, C1orf167, COL3A1, RPS6KA2, PLPP3, MEIS1, MATCAP1, REL, FRAT1, SHISA2, CHST10, ISL2, CITED4, SIK1, STOX2, DENND3, SLC16A6,
IRX1, RUNX3, PTP4A1, RAPGEF2, NLRP3, SLC26A2, SFRP1, S1PR1, ZBTB21, BCL2L11, TMEM50A, TUFT1, GBX2, SLC7A5, MFSD12, IRX2, NNMT, SSR4P1, HYI, SLC66A2, ELAVL2, CCL2, GLRX, PPP1R3B, EGLN1,
ZNF620, MAT2A, FOXO1, PKDCC, GPCPD1, KMT5C, CH507-42P11.8, RFK, ZNF462, GALNT15, NTF3, DEPDC7, AKAP12, RNF19A, LBH, C10orf67, RMND1, CD55, EPGN, TMEM190, RAB31, PPP1R3G, ABHD17C, KLF9, SIK2,
SLC38A2, CLDN1, MEGF8, TSC22D1, FHL2, TM4SF1, SMPDL3A, PRKCE, CREB3L2, IRS1, CES3, MOB2, FRAT2, CEBPD, LIMA1, PHF10, TCF21, MEF2D, NYAP1, TRIB1, IRGQ, CSNK1E, HECA, SMAD2, STK35

Down-regulated or lower (250):
ADGRE5, AFTPH, AHDC1, AJUBA, AKIRIN2, ALS2, ANKRD17, ANKRD34A, ANKRD50, AP5B1, ARHGAP11A, ARHGAP12, ARHGEF18, ARHGEF2, ARID3B, ASPM, ATF4, ATOSB, AURKA, BCAR1, BCL10, BCL2L1, BCL9, BCL9L, BLTP3A,
BORA, BUB1B, BUD13, C21orf91, C5orf34, C6orf47, C8orf58, CAPRIN1, CCDC85B, CCNB1, CCND1, CCNF, CCNJL, CDC42EP1, CDC42EP3, CDC42SE1, CDCA2, CDCA3, CDCA8, CDK9, CDR2, CENPA, CENPL, CEP295, CERT1,
CHAMP1, CIPC, CKAP2, CKAP2L, CKS2, CSF1, DACT1, DAXX, DBF4, DCLRE1C, DCUN1D3, DDIT3, DDX20, DNAJB1, DNMBP, DUSP14, DUSP5, DUSP6, DYRK2, EDC3, EGR1, EIF1AD, ELF4, ELK3, ELL,
EMP1, ENC1, EPHA2, EPM2AIP1, ERCC6, ERCC6L, ERF, ETV4, EVA1A, EXPH5, F3, FAM111B, FBXO43, FGF5, FOSL1, FRMD6, FZD7, FZR1, G2E3, GAS2L3, GBP3, GEMIN4, GEMIN7, GLIS2, GTF2H1,
GTSE1, HASPIN, HDAC7, HES1, HJURP, HMGA1, HMOX1, HOXB2, HOXB3, HYLS1, IER2, IER3, IER5, IFFO1, IFNGR2, INCENP, IP6K2, ITPKC, JUN, KBTBD2, KDM3B, KIF18B, KIF23, KIF2C, KIFC1,
KLF10, KNSTRN, KPNA2, KPRP, KRABD3, KRT18, KRTAP1-5, KRTAP2-3, LAMC2, LBR, LETM2, LRRC8E, MAD2L1BP, MAP1S, MCL1, MED22, MED7, METTL2A, MKI67, MSL3B, MTNAP1, MYEOV, NABP1, NANOS1, NCAPG,
NFYA, NPEPPS, NUP50, PARD6B, PDGFB, PEX11A, PHC2, PHF19, PHF23, PIF1, PLCXD2, PLEKHA8P1, PLK1, PLK3, PNRC2, POC5, POLH, PPP1R15A, PPP1R18, PPP1R9B, PSRC1, PWWP2A, PXN, PYGO2, RACGAP1,
RARA, RASSF1, RELA, RFWD3, RGS3, RGS4, SACK1D, SACK1G, SACK1H, SAP130, SEMA7A, SERTAD3, SGO1, SH2B3, SHROOM3, SIN3A, SKA3, SLC30A7, SLFN12, SMTN, SMURF1, SMURF2, SOX13, SPDL1, SPHK1,
SPRED1, SPRY4, STAMBPL1, STIL, STX6, TAB2, TACC3, TBC1D3, TBK1, TENT5B, THSD1, TINAGL1, TIPE1, TLR4, TMEM138, TMT1B, TOR4A, TPX2, TRIB2, TRIM38, TRIM59, TRMT10C, TROAP, TUBA1C, UBAP1,
UBN1, USP22, USP27X, UTP25, UTP3, VASN, VASP, VDR, VEZF1, VGLL4, WAPL, WEE1, XIRP1, YTHDF2, YY1AP1, ZBTB7B, ZC3H7A, ZC3HC1, ZNF143, ZNF281, ZNF316, ZNF433, ZNF480, ZNF655, ZSWIM4

Gene set: Salmeterol Roflumilast N-Oxide Rno GSE126981 2
Study: GSE126981
